GSE222758 0 V 3 CLOFAZIMINE HUMAN
Homo sapiens, Enrichr library RummaGEO DrugPerturbations 2025

Study: GSE222758
Set type: genes differentially expressed after treatment with a drug or compound
Resource: https://rummageo.com/

Up-regulated or higher (1479):
RCAN1, INSL4, DNAJC24, MUC1, PHTF1, ZNF548, RAB2B, PLD5, TNKS2, PCDHB14, PLEKHH1, MYL12B, CCNG1, KIAA1143, ENPP5, CXXC5, TMEM87B, MCF2, DDX5, PRSS50, SCEL, C1RL, CPNE8, DLGAP4, WNT5B,
RBMS3, BMPR1A, TSPAN2, JPH2, CNIH1, MYOZ2, TBC1D19, HACD2, GPR87, AGA, MARCHF5, TCF7L1, SPOPL, NRBP2, ATRNL1, COL12A1, SESN1, SNX13, TMEM245, ASPM, PNISR, LRRC8B, GLMN, KCTD18, PCNX4,
HMG20A, DCDC2, CACFD1, LIMA1, EDIL3, STRA6, COL4A4, REC8, PRRG1, ZNF257, SLC38A10, FBXO33, CALY, RHCG, C5orf34, ENPP1, A2M, SCARB2, EXTL2, USP2, LAPTM4A, ZMAT3, PARP6, PPP2R3A, FAABTP,
DENND6A, RAP2A, SHTN1, CEP97, COL5A1, STK38, SNX14, SRGAP2B, PDE5A, WASHC4, SFMBT2, MIB2, PCLO, SUN1, RALYL, ADAT1, COL8A2, RHOB, PCDHAC2, DPY19L3, CASP7, ZNF132, LOX, PPP4R2, ADAM12,
TRO, CSGALNACT2, ITGB1, MDK, SPTBN5, YOD1, ITFG1, AP1AR, OR8A1, TFPI, PROS1, THUMPD1, ATL1, SNX10, MOB3B, TMPRSS4, CCL7, ALG10B, CCSAP, PHF11, ENDOD1, ATP1B1, TMEM217, PLA2R1, DEPDC1,
LIMD1, STK32B, EFCAB14, ULK2, LGR6, NEO1, VAMP7, B2M, FSTL1, HSPG2, RASEF, TSPAN12, LNPK, PBX1, HIGD1A, SLC40A1, ZMYM5, SCN2B, SMPDL3B, DSC3, SSH3, SELL, SPARC, DNAJC28, MED13,
ALDH3A2, PAN3, ASAH1, ATP8A2, RNF13, ITGA7, SPAG1, CNTNAP1, PIK3R3, LAMB1, CFAP418, ELOF1, SULT1C4, EFR3A, TAPT1, CEPT1, RB1, G2E3, MANEAL, RYR1, DRD1, AGBL1, DCUN1D4, DENND2C, SELENOT,
GLIPR2, CDK6, TUBA1A, TMEM254, CREB3L1, IKZF2, DPF3, AP1G2, EPHA4, SLAIN2, ZBED11, PRCD, ATRX, MAGEL2, AK3, OSTC, ARGLU1, ANKMY2, BEGAIN, PNPLA6, PRSS23, ANKAR, PTPRJ, CPQ, EFCAB7,
TMEM255A, DPY19L4, COL11A1, MFAP5, ZKSCAN2, FAM133A, SYTL2, SCAMP1, ANO5, TMEM267, CRIPT, SLC44A3, SLFN12, PCDHB16, SYPL1, CT47A1, MOB1A, H2AZ2, C3AR1, PLSCR4, LGALS8, STXBP5L, ZMYM1, GTF2IRD2B, PBK,
NEK10, ZMYM4, FYCO1, CHMP2B, TRIM17, MOXD1, SLC35F5, BTBD3, CADM3, ZSWIM5, SLC39A10, LMNTD2, C18orf54, HS2ST1, TMED5, CARD6, BLACAT1, KBTBD3, CDK14, CALD1, TUSC3, ZNF780B, SPAG11A, NLRP10, ERO1A,
EPC1, KLF11, LRRC26, TMX4, C1GALT1C1L, MESD, CDH12, CCDC80, DTX3, FMO4, RFPL2, ADGRD1, SPRY3, GALNS, ANAPC4, LIF, LRP10, PRKD2, PEX2, PLOD2, HSPE1-MOB4, LAMC2, RNASET2, P4HA2, SOX4,
TMEM123, TACC2, DRC11, RNLS, PCDHB13, YIPF6, MAL2, SERPING1, PCDHB2, FHIP2A, GNAL, PARD6G, COX7B2, DMPK, ZNF430, FUCA1, CMPK1, UBA6, LRRC40, ABI3BP, P4HTM, UEVLD, IGF2, NOG, C1orf198,
GALNT8, ARL5B, CALM2, BCHE, C1GALT1, FBXL5, MMP19, MAP3K2, GOLM1, PLCE1, ZNF525, B3GALNT1, DCPH1, ZNF879, PLXNB1, SMARCAD1, COL5A2, CXADR, NSUN7, FMOD, RAP1B, SLIT2, KCNB1, LRRC1, CDC50A,
LEPROT, CUL2, CYRIA, SORT1, TAGLN, EEIG2, LRTOMT, GNG11, ZNF793, LAMP2, HTATIP2, NAPG, ZNF260, MFSD6, EFHC1, HSF4, PPP1CB, ATE1, PCDHA10, IFNAR1, NLRX1, HACD3, SLC36A4, GPR37, MED18,
MAP4K3, CERS6, TMEM167A, CASZ1, INHBA, COMMD3-BMI1, OTOGL, UNC50, COL4A2, BBIP1, RGS5, LRRCC1, ANKRD49, PSEN1, CADM1, SOS2, FOXF1, MACROH2A2, PRKACB, MYO7B, COL3A1, CCDC82, COMMD8, ABI2, PCDHA1,
ITGB2, TMEM131, ZNF354B, ZNF92, CD46, RNFT1, TMEM45A, PNRC2, DENND6B, MICALL2, PARM1, E2F7, FIG4, STT3B, ZNF322, CTLA4, OR14J1, KDELR3, WDR27, ARL5A, RMDN2, RPL17-C18orf32, CREG1, ALDH3B1, C4orf33,
LTBP3, DNAJC15, KCNMB4, PCDHB15, GINM1, STX12, COL4A1, NOTCH3, FAM135A, VHL, ARMCX2, USP51, GPR153, EXOC3L2, PRRG4, LNX1, TCF7L2, PLCB4, TNFRSF14, STXBP3, MAN2A2, SEMA3E, HEATR5A, STK31, DCUN1D1,
HBB, DSPP, SYCP2, NCF2, VEZF1, LPGAT1, SORCS1, C22orf23, SCFD1, STK4, ZNF704, COMMD10, ROS1, ECM1, ZNF699, WNT5A, PLAT, SYT3, B3GNT9, CDH10, PLA2G6, HAP1, FBXL3, FCRL1, PALLD,
F2RL2, RERG, PARVG, TMTC3, LZTS3, TNFRSF11B, TRAPPC6B, MMP9, MFGE8, SPTB, CASP8AP2, HDX, LGALS12, CPE, RNF112, C1D, TMEM8B, CLEC1B, PRICKLE2, CLU, ZFP14, SLCO1B3, PIGN, TRMT1L, MMGT1,
CD276, PCDHB6, PSG5, TMEM106C, ZNF345, TMEM59, ADAM9, RAB28, SMC5, PLEKHA8, CCDC180, DHFR2, ECH1, CCNY, TMTC1, PON2, RBM12, FASTKD1, PAPPA, MAF, PKIB, SHPRH, PLBD2, LOXL1, PDE8B,
RNF115, GNAQ, FAM111B, PPP3CA, ARL6IP1, H6PD, B4GAT1, CDH22, NDST1, APH1B, C5orf22, NPTXR, VGLL3, SPTLC2, AIDA, L3MBTL1, PERP, NEK11, LTBP1, MGAM, ZDHHC20, RAB30, ACVR2A, DTX4, PBX3,
FN1, CTSV, BTBD1, FAM20C, ZNF605, KLHDC2, ADGRL2, FXYD6-FXYD2, ZDHHC21, TLCD4-RWDD3, DENND4C, ZNF25, COL7A1, DOCK8, BCL11B, TFEC, ZNF528, DENND1B, DNA2, ZBTB1, ADAMTS12, ARHGEF17, EVI2A, SLC29A4, RO60,
F8, GSKIP, NAP1L3, PTPRQ, TIGD7, HMGN2, BAMBI, TMEM38B, STK32A, G3BP2, AKR1C3, ZMYM2, TGFBR2, C1QTNF2, B3GLCT, RASSF8, ARPC5, TBC1D16, GGH, MLLT11, GALNT5, NDFIP2, PDGFD, WFS1, LRRN4,
RIMOC1, NRAS, SEMA3D, TLK1, SCGB1D1, ZNF711, SREK1, SCARA3, LMBRD2, RUFY4, ZNF81, RNASEL, STMN1, SCN3A, RFPL4A, DUSP18, LONRF2, MIB1, PCDHA12, GTF2A1, TXNIP, TDG, NR3C2, PODNL1, SEMA3A,
FANCL, LRRC4C, PICALM, ERLEC1, NCOR2, SNAPC1, CCDC24, ERCC6, MMP24, CHIC1, SFMBT1, MAGT1, MXD4, MICU2, TXNDC12, H3C7, SLC5A12, ACTR10, VAMP8, MRC2, ATP10D, PXDN, MMP14, LACC1, TMBIM4,
PGCKA1, LDLRAD4, SSPN, TWSG1, PI15, CSRP1, RNF19A, CD59, PROC, TGFB1I1, RNF139, FCGRT, SNX3, TOP2B, RARB, SLC5A3, IDUA, UBE2Q2, PKIA, MED21, KRT17, GLCCI1, NIPA1, OTUD4, DENND2D,
PDGFRB, KRT33B, TMED2, TGOLN2, MINPP1, ALPK2, PIGF, RARRES2, ZNG1B, GNE, PPIP5K2, UBTD2, CASK, SFXN5, TMEM106B, GP6, XKR4, SYT1, H2BC21, GXYLT1, SERINC1, PTPRM, RHPN1, TRIB2, ADGRL3,
TSPAN31, FERMT2, ABCC3, LNPEP, PRCP, CALM1, GPX7, LMO7, FBXL16, ANAPC13, VXN, PTPRN2, C6orf62, PTPN21, KLF12, ARL6, PER3, SACS, TRIM22, STX17, FBN1, SAMD11, SLFN13, PPP1R12A, PCYOX1,
ANOS1, MINDY4, LZIC, APOL1, PBXIP1, STAMBP, SC5D, ZNF652, FAM91A1, SMIM29, PLXDC2, TP53I11, RCAN2, GOLT1B, SPAG4, FKBP7, VPS13A, PLEKHA1, FBXL17, CEP78, BAZ2B, LAMA5, MAP3K6, NUDT12, OGT,
EXOC5, ITIH5, ZBTB26, RNPC3, GALC, BNIP3L, CX3CL1, DNAL1, GLG1, LRPAP1, PHTF2, JAZF1, ABLIM1, DCBLD1, FIBCD1, ATL2, YAE1, PLEKHG1, EMB, MAGEB17, ZWILCH, VWA5B2, GNAI3, TRIM26, BTN2A2,
ODAPH, PTGFR, MAN2A1, GNPDA2, SCYL2, ABCD3, ZNF441, CHRD, NHLRC3, RCAN3, ZNF181, AFF1, RBIS, SAMD4A, NEK7, AGRN, PRKAB2, TUFT1, SGO2, ALDH6A1, MATN2, RNF144B, AFF2, TIA1, DTNA,
MC1R, CFAP58, COL1A2, CSGALNACT1, C2CD4C, ALPK3, NOL4, OLFML3, PRKRA, SPPL2A, CREB5, JKAMP, CCDC62, PHLDB2, METTL14, HECTD2, RFPL4AL1, ENAH, CYP24A1, ZNF566, NYNRIN, ZFYVE1, SLC35A5, TMEM47, MAML2,
STK17A, LAMA2, ZNF480, LARGE1, SYNJ2BP, ERBB2, MYLIP, RAB11FIP1, CCNL2, UBQLNL, TP53INP1, ENPP4, EDA2R, DNAJB4, ARMH4, SIRPA, TRIL, ATF7IP2, CCDC14, SEC22C, IL27RA, ELMOD2, NCMAP, ERBB3, SLC35A1,
SESN3, SPMIP4, COG6, SLC44A5, MAP9, MYORG, NLRP2, PCDHB9, SPNS1, PCDHA11, HDHD2, CAND1, MANSC1, MSMO1, UGGT2, LATS1, CCDC40, DCHS1, ZNF780A, UBE2W, PGAP1, GLRB, S100B, ZMYND15, TTC9,
PEX12, PTGFRN, PLPPR1, SGPL1, PRNP, PTBP3, MKLN1, TGFB2, ZCCHC10, PKN2, SLC39A9, C9orf72, EPM2AIP1, DMKN, CFH, CDH2, AMIGO2, ATP5MK, DNAJC27, LIFR, SOX5, MITF, TPM1, MAP3K7CL, LPAR4,
LIG4, DYNLT3, ASDURF, SLC38A2, PPP2R5C, IL1RAP, PTPRU, PDGFC, MAGED1, PCDH18, PCDHB5, ATP2B1, CUL5, C5orf15, NEGR1, RAB7B, ATP11B, ARRDC3, YES1, CEACAM1, ICE2, SEMA3C, FASN, TM9SF2, FGF1,
DGKB, COPB1, CD28, SLCO1A2, GNS, SBSPON, HAPLN1, ITGAV, ARHGAP42, ZNF426, SEC23A, POLG2, ARL15, FRMD6, UBE2D3, ITGBL1, ZFYVE16, DPP4, C6orf120, SCOC, TRIM29, CACNA2D1, RHOBTB1, SBK2, KCNJ15,
GTF2H5, PCDHB8, SDC2, MAN2B2, CXCL16, OR2T6, PARD3B, DHRS7, FOLR2, ST6GALNAC3, SANBR, SLC35A3, LPP, ZNF138, SYT12, ZNF124, DAAM2, TBX15, HTR3C, EXOC1, CHML, RNF150, OSBPL8, DCAF16, DECR1,
COMMD2, H2AL3, C12orf76, SH3BP5, PHLDB1, RPS6KA6, ADGRL4, SGCE, ARHGAP28, RTKN2, FAM217B, IQCF3, MGAT4C, CLDN1, GPX8, BDH2, SYT16, PCDHB11, RYBP, PTPN4, BFSP1, GEMIN2, SHISA2, KCNG4, CDKL5,
ATP11A, ZCCHC14, B4GALT4, ITGA5, CMTM6, IL18, ATP6AP1, MAP7, EPB41L5, LGR4, ADGRB1, FER, SLC18A3, ALCAM, C1QTNF6, HRC, DNAJB2, ABCA13, FAM227B, SCG3, YPEL2, RAB6A, ACKR3, RNF43, ZNF518A,
HINT3, ANO3, DENND2B, CLSTN3, TP73, PTGES3L, RIMKLB, RUNX2, CLIC4, FAM8A1, SLC22A17, MAGED2, PSG9, CTBS, ENPP2, ACBD7, MTMR11, PRPF39, COL6A3, BTF3L4, ILDR2, GOLM2, SEMA4F, GPR180, CPLANE1,
CHPF, ABHD13, DNAJC22, GALNT1, RWDD3, TXNDC15, CHEK2, PDCD6IP, HSD17B12, EDARADD, YIPF5, PEX13, ERP44, STRN, RNF103, PLXNC1, SEL1L, NOX4, H2BC4, ADPRH, MAGEA9B, GPC5, CGN, ARVCF, PLXNA1,
OLFML2A, GNB4, CRISPLD1, GABRB3, ACER3, GBP2, ATP7A, COL1A1, SHLD3, ADH1B, FZD6, DPEP2, PGM2L1, RSPH3, NME7, ZNF654, ITCH, P3H1, UGP2, LIN52, CMKLR2, GOPC, CCDC152, ODR4, STK38L,
MFAP3, MPC2, GPNMB, MAD2L1, VPS54, PIGH, GLP2R, RASSF4, SLC9D1, LOXL4, ARTN, GALNT9, TPK1, EPDR1, CDK18, SOX11, ZNF362, SEPTIN10, TGFBR3, HEXB, FANCM, ARNT2, NCSTN, ISCA1, MPP7,
RRM2B, ZNF135, PCDH7, GALNT15, SYNC, CCPG1, SGCB, PATZ1, PROM1, CLDN12, DCHS2, PJA2, OTULIN, STAT3, S100A4, RGS20, TMED7, SDC3, PLA2G5, OR5H14, SMAD7, GMCL1, CD164, EXT2, SLC16A12,
METAP2, SAMD14, PPP2R5E, GPC6, TPBG, HSPA13, TWF1, NR1D2, PXDC1, ATP6AP2, ZDHHC2, TMEM14C, DHRS12, VMP1, EMP2, LRRK2, WBP1L, CALHM5, PARPBP, ROBO1, SOS1, ZBED5, MAP3K20, MSLN, NCR3LG1,
SHC2, MBOAT2, GUCY1A2, ATP2B4, ARPP19, IL2RG, IL6ST, TMEM64, UBLCP1, TAPBP, ACD, MIA3, ZNF497, ANKRD1, CDC7, B3GALT9, ZNF404, USP24, TMEM144, H2AC19, SPCS3, DPY19L1, HOMER2, ANKRD36, KANK1,
LRRC58, PCDHB10, P4HA1, LRRC3, DDAH2, ARHGEF10L, UHMK1, ACVR1, IKBIP, ST6GALNAC5, SERTAD4, LYPLAL1, FEM1B, CD109, WASL, EMID1, ZFP30, FAM13B, VASN, GINS1, DGCR2, DAAM1, XPO1, ATRN, EFEMP2,
LUM, LOXL2, ARLN, CFL2, HYAL4, EFCAB12, RASAL2, HGSNAT, ESCO2, SLC1A2, QKI, CASTOR1, STYX, MYO15B, ZYG11B, POGLUT2, KLF8, SESTD1, CYP4F11, STARD4, NBPF1, PDZD4, PHF20L1, GGCX, CD177,
CD47, KLHL29, ADGRG4, TMEM126B, GLCE, ZSWIM8, ZNF660, UMAD1, ZNF680, RHOQ, RAB14, WDR72, GNG10, TCAF1, TEX13C, TMCC1, ZFP91, DNAJB14, PPIC, BMP1, PAGE5, CLDND1, CLTRN, CGGBP1, AEBP1,
SLN, LYRM1, SLC30A1, FKBP14, SORL1, SBK1, TLR3, FUT8, BRCA2, CPNE3, PIEZO2, CEP126, PANK3, MMP12, TMX3, AGL, CDC42SE2, ERBIN, EYA1, SIKE1, C8orf34, CMTR2, TUG1, RHOT1, CNPY4,
GABRG3, RAB27B, ATAD2B, NECTIN3, RORA, CEMIP2, CTNNA3, HCAR1, DMD, CCN2, MMP2, CUL4B, CASP3, ZNF117, NTNG2, ARHGEF40, CNTN6, MAGI3, DESI2, ZBTB41, IGSF8, KRT6B, LSP1, LBR, PTGIS,
CYTL1, MNDA, CSPG5, RAB18, SHOC2, NFAT5, NLRP5, PMEPA1, POLK, ERGIC2, GLS2, ETAA1, TTC14, TTYH3, COL22A1, TENM2, CRYZ, ADD3, AK4, FNDC3A, CCDC88A, TMEM37, TMEM98, TSPAN6, AJUBA,
IGFBP5, ORMDL1, LMNB2, TIMP3, PLEKHH2, CENPQ, FKBP3, MAPK6, MICA, TAF9, LAMP1, POU3F3, PTCHD4, NHSL3, DERL1, CALU, SYNPO, GTPBP8, YPEL5, KIFC2, ZNF107, METTL8, TRAM1L1, USP33, SRPX2,
HPSE, ZNF662, POLE2, DACT1, AFAP1L2, ARMC1, CCNI, HIPK3, NRK, PCGF5, EPHX1, MYCBP2, BBS2, PSG4, NEDD1, F11R, PAPPA2, EOGT, FOXRED2, POGLUT3, PRTN3, FKTN, LMBR1, ITM2B, DCAF8L2,
COX20, ZNF429, HIF3A, SELENOF, ASAH2B, PIGK, KIAA0232, CD58, MFSD1, PIK3C2A, KRT80, SAMD8, TMEM100, RCN1, DCDC1, LGMN, CEP70, CASD1, ZDHHC17, RCHY1, GMFB, RAB8B, IDS, FASLG, VWC2,
FAM169A, CNN1, ORC4, RNF11, DHX29, TOR1AIP1, TMEM130, FIRRM, NCKAP1, KCTD16, BMPR2, CTSO, TMED10, SELENOI, CACNA1C, ELOVL7, TRAM1, BARX2, LANCL1, OCLN, SRP9, LIMS2, SH3BGRL, RAPH1, GPC4,
LFNG, ENPEP, MTERF1, NTN4, CCER2, DKK3, PDLIM1, TMPRSS3, NPTN, NTN1, SPOCK1, SLC25A36, LIMS1, BBS10, GASK1B, ACAP2, KAT2B, SACK1H, TMEM41B, SSC4D, GCG, TSPAN9, GLIPR1, GSG1, TGDS,
TNS1, IGSF10, MEIKIN, IFNGR1, CFAP251, MCAM, PUS7L, OGA, ATP8B1, CAPZA2, ADAM10, NLGN1, MANEA, PNKD, ETNK1, BZW1, HENMT1, P2RY10, THRB, TSEN15, TOPORS, SEL1L3, EDN1, KLK2, LPAR5,
COL16A1, HEXD, TAF9B, EGF

Down-regulated or lower (556):
AACS, AAMP, AARS1, ABCF2-H2BK1, ABCF3, ACAD9, ACLY, ACO2, ACOT7, ACY1, ADAM15, AEN, AFAP1L1, AFG3L2, AGAP1, AGO1, AHCY, AIMP1, AK2, AK8, AKAP1, AKR7A2, ALDH2, ANKH, ANKRD11,
ANKRD27, ANP32A, ANP32B, ANXA11, ANXA6, AP2A1, APEX1, APEX2, APRT, ARAP3, ARRB2, ASNS, ASPNAT, ATF3, ATF4, ATG2A, ATP5F1B, ATP5MC1, ATP5MC3, ATP6V0B, ATP6V0E2, BAG1, BAG3, BAG6, BEX2,
BNIP5, BOLA2B, BRD2, BZW2, C2CD2L, CABIN1, CACYBP, CARS1, CCDC77, CCNB1IP1, CCND1, CCT3, CCT5, CCT6A, CCT7, CCT8, CD2BP2, CDC42EP4, CES2, CHAC1, CHD4, CHMP1A, CLASP1, CLINT1, CLNS1A,
CMSS1, CNKSR3, CNPY2, COA3, COASY, COG4, COPA, COPZ1, COQ8B, COX19, COX5A, CPNE1, CPOX, CRELD2, CS, CTDNEP1, CUL1, CWC27, CYB561, CYFIP2, DCAF4, DCTPP1, DDB1, DDIT3, DDIT4,
DDTL, DDX1, DDX10, DDX46, DDX54, DDX56, DEDD2, DHFR, DHX15, DLC1, DLGAP3, DNAJB1, DNAJB6, DNAJC5, DNAJC7, DNM2, DNMT1, DOCK4, DOHH, DOLK, DPP9, DPYSL3, DUS2, DUSP5, EEF1A2,
EEF1B2, EEF1D, EEF1G, EEF2, EFHD2, EHD1, EHMT2, EIF2S2, EIF3B, EIF3C, EIF3D, EIF3K, EIF3L, EIF4A3, EIF4B, EIF4EBP1, EIF4G1, EIF4H, ELAC2, EMD, EML2, ENSA, ENTR1, EPHB2, EPOP,
ERGIC1, ERRFI1, ESM1, ETF1, ETS2, ETV5, EXOSC5, FAM167A, FAM171A1, FAM53C, FBL, FDXR, FGD1, FIP1L1, FKBP10, FRG1, FXR1, G0S2, GABRP, GAMT, GARS1, GATD3, GCN1, GHITM, GIT1,
GMPPA, GMPPB, GNL1, GNL2, GOT2, GPAT3, GPAT4, GPT2, GRAMD1B, GRID1, GTSE1, HADHA, HDLBP, HGD, HIGD1C, HMGA1, HMGA2, HMGXB3, HNRNPA1, HNRNPC, HNRNPDL, HNRNPH3, HNRNPK, HNRNPM, HOOK2,
HPS6, HROB, HSP90AA1, HSP90AB1, HSPA1A, HSPA1B, HSPA4, HSPA5, HSPA9, HSPD1, HTRA2, HYOU1, IARS1, IDH3B, IER2, IGF2BP1, IMPDH2, INTS1, IRAK1, ITPK1, JMJD6, JTB, KCNH3, KCNH4, KCNH8,
KCNMA1, KCNN3, KDM1A, KIF21A, KIF4A, KIFC3, KNSTRN, KPNB1, KRT18, KRT8, LARP1, LAS1L, LDHB, LGALS1, LOC102724560, LONP1, LRRC8A, LTBR, MAFF, MAGI1, MAGOHB, MANF, MAP2K1, MAP4K2, MAPKAP1,
MAST4, MCM3, MCM4, MCM5, MCM7, MEAK7, MID1IP1, MIURF, MLLT1, MMS19, MPST, MRPL12, MRPL13, MRPL15, MRPL37, MRPL40, MRPL48, MRPL51, MRPL53, MRPS18B, MSRB2, MSTO1, MT1HL1, MTA2, MTCH1,
MTCH2, MTFP1, MTHFD1, MTHFD2, MTMR1, MYEOV, MYO5B, NABP2, NACA, NANS, NAP1L1, NARS1, NASP, NCAPD2, NDUFB7, NDUFB8, NDUFS6, NDUFV1, NEDD4L, NELFCD, NES, NFKB2, NFKBIB, NFKBIE, NHP2,
NIPAL4, NLE1, NOL7, NOLC1, NONO, NOP14, NOP58, NPC1, NPM1, NPRL3, NSA2, NSD2, NSRP1, NT5C, NTMT1, NUDT5, NUDT9, NUP62, NUP85, NXF2B, OGDH, OGDHL, ORAI2, OXA1L, P4HB,
PA2G4, PABPC4, PACSIN2, PAFAH1B3, PARP1, PCDH15, PDHA1, PES1, PEX5, PFDN6, PFKP, PHB2, PHC2, PHGDH, PHLDA1, PIH1D1, PIWIL3, PKP4, PLAGL2, PLCB3, PLEKHA6, PLIN2, PNPO, POLR1A, POLR1E,
POLR2F, PPIF, PPM1G, PPP1R14A, PPP5C, PRAMEF11, PRC1, PRDX5, PREX1, PRMT5, PRPF19, PRRC2A, PSAT1, PSMA2, PSMA7, PSMB1, PSMC3IP, PSMC4, PSMD14, PSMD7, PSPC1, PTGES2, PTMA, PTRH1, PWP1,
PXDN, PYCR1, PYCR2, RAB13, RAB35, RABL6, RAD9A, RANGAP1, RAP1GAP2, RMP24, RNASEH2A, RNF4, RNF40, RPL11, RPL15, RPL23, RPL27A, RPL29, RPL3, RPL31, RPL35A, RPL36, RPL36A, RPL6, RPL7,
RPL7A, RPL7L1, RPLP0, RPN1, RPP25L, RPS11, RPS17, RPS2, RPS23, RPS26, RPS27, RPS28, RPS5, RPS8, RPS9, RPSA2, RRM1, RRP1B, RRP7A, RSL1D1, RTCB, RWDD2B, SAE1, SAP30BP, SARS1,
SBF1, SBNO2, SCARB1, SDE2, SDHA, SDHAF1, SEC11A, SEC24C, SEC61A1, SEPHS2, SEPTIN12, SEPTIN9, SESN2, SETD1A, SF3B2, SH2B3, SHKBP1, SHMT2, SLBP, SLC1A5, SLC25A11, SLC25A3, SLC25A6, SLC29A2, SLC35A4,
SLC35F6, SLC37A4, SLC39A14, SLC39A7, SLC43A3, SLC5A6, SLC6A8, SLC7A1, SMAGP, SMARCA4, SMIM7, SMURF1, SND1, SNRPD2, SNRPF, SOD1, SP140, SPATA2, SPRYD3, SRI, SSBP1, SSRP1, SSX7, STAC, STARD7,
STIP1, STK25, STK40, STRIP2, SUCLG1, SUCLG2, SUPT16H, SUPT5H, SUPV3L1, SUV39H1, TAC4, TARS1, TARS2, TBC1D22A, TCP1, TEKT3, TESC, TFAP4, TGFBRAP1, THOC6, TKT, TMEM203, TMEM205, TMEM214, TMEM222,
TNPO3, TOP1, TOP1MT, TPX2, TRABD, TRAP1, TRAPPC3, TSPAN5, TUBB2B, TUFM, TWF2, TXN2, TYRO3, TYSND1, U2AF1, UBA52, UBAP2L, UBE2C, UBE2I, UBE4B, UBQLN4, UCP2, UNG, UPP1, UQCRB,
UQCRC2, UQCRFS1, UQCRH, USP19, USP39, UTP18, VARS1, VAT1L, VDAC1, VDAC2, VIM, VPS28, WDR46, WDR5, WDR82, WWC1, XPOT, YARS1, YKT6, ZBTB39, ZBTB7B, ZC3H7A, ZMIZ2, ZNF143, ZNF317,
ZNF394, ZNF473, ZNF609, ZNF622, ZNF768, ZNG1C
